Organism: Homo sapiens
Source: Harmonizome dataset DeepCoverMOA Drug Mechanisms of Action
Set type: drug perturbation
Association: gene-small molecule associations by differential expression of gene following small molecule perturbation
Measurement: protein expression by mass spectrometry

High expression (98):
- TIGD1 (tigger transposable element derived 1)
- PTMA (prothymosin alpha)
- ZNF428 (zinc finger protein 428)
- TSR2 (TSR2 ribosome maturation factor)
- RWDD1 (RWD domain containing 1)
- RFX2 (regulatory factor X2)
- TNNC2 (troponin C2, fast skeletal type)
- RCN2 (reticulocalbin 2)
- METTL22 (methyltransferase 22, Kin17 lysine)
- CALM2 (calmodulin 2)
- RPLP1 (ribosomal protein lateral stalk subunit P1)
- BSDC1 (BSD domain containing 1)
- SKIL (SKI like proto-oncogene)
- CLNS1A (chloride nucleotide-sensitive channel 1A)
- MT-ND5 (mitochondrially encoded NADH dehydrogenase 5)
- PTMS (parathymosin)
- IFITM3 (interferon induced transmembrane protein 3)
- GPRC5A (G protein-coupled receptor class C group 5 member A)
- ANP32A (acidic nuclear phosphoprotein 32 family member A)
- GCSH (glycine cleavage system protein H)
- MTUS2 (microtubule associated scaffold protein 2)
- POLR2J (RNA polymerase II subunit J)
- ALDH1A1 (aldehyde dehydrogenase 1 family member A1)
- MARCHF7 (membrane associated ring-CH-type finger 7)
- CSRNP2 (cysteine and serine rich nuclear protein 2)
- COX10 (cytochrome c oxidase assembly factor heme A:farnesyltransferase COX10)
- ZNF267 (zinc finger protein 267)
- H2AC18 (H2A clustered histone 18)
- MYL6 (myosin light chain 6)
- CHCHD4 (coiled-coil-helix-coiled-coil-helix domain containing 4)
- CLTA (clathrin light chain A)
- TLE5 (TLE family member 5, transcriptional modulator)
- DEGS1 (delta 4-desaturase, sphingolipid 1)
- TSPAN3 (tetraspanin 3)
- ASB1 (ankyrin repeat and SOCS box containing 1)
- FGFR2 (fibroblast growth factor receptor 2)
- NUCB1 (nucleobindin 1)
- ZDHHC2 (zDHHC palmitoyltransferase 2)
- AURKAIP1 (aurora kinase A interacting protein 1)
- RPLP2 (ribosomal protein lateral stalk subunit P2)
- IGFBP6 (insulin like growth factor binding protein 6)
- SPC24 (SPC24 component of NDC80 kinetochore complex)
- LSM5 (LSM5 homolog, U6 small nuclear RNA and mRNA degradation associated)
- SYAP1 (synapse associated protein 1)
- PAIP2 (poly(A) binding protein interacting protein 2)
- SLC3A2 (solute carrier family 3 member 2)
- CDC34 (cell division cycle 34, ubiquitin conjugating enzyme)
- RPL37A (ribosomal protein L37a)
- TPM2 (tropomyosin 2)
- JMJD4 (jumonji domain containing 4)
- CCDC97 (coiled-coil domain containing 97)
- ARL2BP (ARF like GTPase 2 binding protein)
- PEX1 (peroxisomal biogenesis factor 1)
- MEST (mesoderm specific transcript)
- NASP (nuclear autoantigenic sperm protein)
- SET (SET nuclear proto-oncogene)
- ZNF385B (zinc finger protein 385B)
- LIME1 (Lck interacting transmembrane adaptor 1)
- PIGH (phosphatidylinositol glycan anchor biosynthesis class H)
- KMT5C (lysine methyltransferase 5C)
- CDC25B (cell division cycle 25B)
- PPTC7 (protein phosphatase targeting COQ7)
- ATXN1L (ataxin 1 like)
- GABPB1 (GA binding protein transcription factor subunit beta 1)
- ADAP2 (ArfGAP with dual PH domains 2)
- UBE2H (ubiquitin conjugating enzyme E2 H)
- TMEM222 (transmembrane protein 222)
- FKBP1A (FKBP prolyl isomerase 1A)
- RNF126 (ring finger protein 126)
- TPM3 (tropomyosin 3)
- AAGAB (alpha and gamma adaptin binding protein)
- NDUFAB1 (NADH:ubiquinone oxidoreductase subunit AB1)
- WASHC3 (WASH complex subunit 3)
- HNF4A (hepatocyte nuclear factor 4 alpha)
- HNRNPA1 (heterogeneous nuclear ribonucleoprotein A1)
- TXN2 (thioredoxin 2)
- SDF2 (stromal cell derived factor 2)
- BSG (basigin (Ok blood group))
- NFU1 (NFU1 iron-sulfur cluster scaffold)
- CCDC9 (coiled-coil domain containing 9)
- PTBP2 (polypyrimidine tract binding protein 2)
- LRRK1 (leucine rich repeat kinase 1)
- HTT (huntingtin)
- GATD1 (glutamine amidotransferase class 1 domain containing 1)
- SLC10A4 (solute carrier family 10 member 4)
- FAM241A (family with sequence similarity 241 member A)
- POLE4 (DNA polymerase epsilon 4, accessory subunit)
- SLC19A2 (solute carrier family 19 member 2)
- KICS2 (KICSTOR subunit 2)
- GMCL2 (germ cell-less 2, spermatogenesis associated)
- PRG4 (proteoglycan 4)
- NPM3 (nucleophosmin/nucleoplasmin 3)
- FAM177A1 (family with sequence similarity 177 member A1)
- PHLPP2 (PH domain and leucine rich repeat protein phosphatase 2)
- DCAF16 (DDB1 and CUL4 associated factor 16)
- CIAO2B (cytosolic iron-sulfur assembly component 2B)
- SKP1 (S-phase kinase associated protein 1)
- FXN (frataxin)

Low expression (100):
DIPK1B, KIF27, NR1D2, DES, TENM2, PEX12, SEPTIN4, PREX1, OTC, TTLL4, PTPRB, TRIM29, TSPAN33, PPP1R14C, FN3K, AKNA, ZBTB44, SH3YL1, ABLIM3, SLC1A1, TULP4, MFGE8, BAIAP2, H2AZ1, SPRED1,
C15orf61, SLC30A6, MT1L, REX1BD, GINM1, DMGDH, TRPM7, ATP7B, ALKBH7, TDRD9, TNFSF9, WDR90, ADGRE2, ZNF276, TM2D3, PIP5K1C, NAAA, LARP6, PACRGL, RIOX1, SPPL3, PRDX1, TNFRSF12A, SS18L1, CASZ1,
TMEM179B, CETN1, JAK2, ELAPOR2, MLH3, ELOVL6, PARK7, ZNF888, MYH7B, BDH2, SPIDR, PLA2G12A, SMOX, ANAPC11, DDX60L, IER3IP1, TIMP3, EPHX4, RFT1, SPCS3, VWA5A, MAZ, CDC26, LRIG3, SPICE1,
COPS7B, NDEL1, S100A10, DEF8, CEP290, TMSB10, FTL, GRAMD2B, BTBD7, LAMC2, PAQR4, MED19, CETN2, ELF4, ZBTB8A, PFDN1, HRAS, MT1X, SUMO2, ENTPD7, TYK2, ZNF76, FAM241B, CAPZB, COX5B

Gene list: Lorcaserin
Link: https://pubchem.ncbi.nlm.nih.gov/compound/11658860
